Organism: Homo sapiens
Source: Harmonizome dataset Tahoe Therapeutics Tahoe 100M Perturbation Atlas
Set type: drug perturbation
Association: gene-drug perturbation associations by differential expression of gene following drug perturbation
Measurement: gene expression by RNA-seq

Increased expression (100):
HELZ TLE4 TRIO MAP1B FNDC3B FAM13A GBE1 HSPA8 FNBP1 GAPDH SEPTIN9 MEIS2 VMP1 SLC6A6 UBR5 ZMIZ1 CDH10 PRKAR1A HNRNPC LPIN1 RBPJ REV3L MED13L MEF2A DYNC1H1
PDGFRB ATXN1 EIF1 PPFIBP1 PKM FAM107B EEF2 ZNF638 HIVEP2 BIRC6 ATP2B4 SRRM2 MYH9 DST MEF2D OGA PCBP2 NFKB1 NFE2L1 HSP90AB1 RUNX1 MMAB MYCN VEGFA PFKFB4
ADARB1 ZNF292 SMAD3 NFAT5 PCM1 HMBOX1 CSNK1A1 PICALM RPTOR HDAC8 ARHGAP9 EEF1A1 SSBP3 COPA GOLGA4 PRKCA CSNK1D DSCAM MSI2 HILPDA ANTXR1 SLC2A3 ACLY PRSS12 TRIM25
ARIH1 FOXO3 KMT2E ADAR OPTN NCOR2 MLLT10 HERC4 TUFT1 ZC3H11A VPS13B NPEPPS AKT3 TNRC6C ANO6 B2M KIDINS220 COL18A1 CCNL1 C1orf21 ZNF148 HUWE1 PTK2 CEMIP2 MBNL2

Decreased expression (100):
NRG1, LSAMP, DDX1, VCL, HSP90B1, IGF2, HSPA5, NALF1, CPED1, FNDC3A, COL3A1, VIM, TOP2A, SYT1, EXT1, PTPRM, RPL38, BMPR2, COL4A5, PTMA, DNAH14, RPS24, DLC1, LINGO2, NREP,
KCNIP4, ASPM, CENPF, MBNL1, IRF2BP2, PTPRD, RAD51B, TRMT11, TPM1, LGR5, SMC4, LRFN5, LRRC7, RPLP1, LRP1B, TCF7L2, PCNX4, GPC5, AEBP2, FRMD4A, TET1, ROBO2, SCLT1, RPL34, MAML2,
STK38L, NPAS2, TPM4, GREM2, HERPUD1, MTHFD1L, KPNB1, DIAPH2, DIAPH3, TPT1, CADM2, ZRANB3, GLCCI1, RFC3, IL1RAPL1, PDLIM5, NPAS3, RAP1B, AK1, ITGA1, RPL31, FAM114A1, PIK3C2G, RBMS3, IGFBP3,
CACNB2, CCDC47, MAPK10, TIMP3, ZSWIM6, CNTN4, CDH13, HNRNPU, SCD, ATP1B1, KCNQ5, PCDH15, NAALADL2, PNRC1, EDNRA, SAMD5, GMDS, DDX17, EFNA5, IER3, RSL1D1, RPL19, MTAP, UBE2E2, ARL6IP1

Set: palbociclib_CHP-212
palbociclib perturbation in CHP-212 cell line (Tahoe Therapeutics)
